Gene set: CPC005 A375 6H-tamoxifen, 4-hydroxy-, (z)--10.0
Species: Homo sapiens
Database: Enrichr library LINCS L1000 Chem Pert
Set type: genes differentially expressed after treatment with a drug or compound
Resource: https://clue.io/

Up-regulated or higher (55):
ACOX1, ADAM23, ADD3, ADH5, AKT3, ALG12, ANGEL2, APOE, APOOL, ARHGAP19, ARHGEF3, ARHGEF6, ASB6, ASRGL1, ATP2A3, ATP6V1C1, ATXN2L, AVIL, B9D2, C2CD5, CBLL1, CUL9, DNAJC9, DNASE1L2, DOCK9,
EDA, EIF3M, FGFR2, FOXM1, FZD1, GABBR2, HBB, HFE, HLF, HSD17B11, IL17RB, ITGB5, ITGB6, JUN, KRT5, MAGEB2, MNAT1, MVB12B, PRR16, PTK2B, PTPRF, TANC2, TDRD3, THAP11, ZNF783,
ZNF787, ZNF79, ZNHIT2, ZNHIT3, ZNHIT6

Down-regulated or lower (28):
APMAP, DOP1A, ANKRD12, CLN3, CTNNAL1, GOLGA1, TSPAN4, HLA-DRA, ACAN, ARSD, TRAM2, EP300, FOXC2, GMPPA, ZNF821, ADRA1A, CDC14B, CCNC, GCAT, CACNA1I, ARID4A, TMEM230, TRPM3, ACTL8, HADHA,
ENPP1, CEP135, CREBL2
